CPC011 VCAP 6H-tegaserod-10.0
Homo sapiens, Enrichr library LINCS L1000 Chem Pert

Set type: genes differentially expressed after treatment with a drug or compound
Resource: https://clue.io/

Up-regulated or higher (19):
DSG2, BATF, CBFA2T2, CRISP1, DLGAP1, GPR12, EP400, CHRDL1, CLTA, MSH6, CA12, CFAP45, ARHGAP28, TNPO2, NAXD, ZNF586, NOTCH1, APBA1, GAPDH

Down-regulated or lower (8):
- POLD4 (DNA polymerase delta 4, accessory subunit)
- BECN1 (beclin 1)
- BNC2 (basonuclin zinc finger protein 2)
- BRF2 (BRF2 general transcription factor IIIB subunit)
- CASKIN2 (CASK interacting protein 2)
- BCL7A (BAF chromatin remodeling complex subunit BCL7A)
- WASHC3 (WASH complex subunit 3)
- PLCB3 (phospholipase C beta 3)
